Gene set: trastuzumab homo sapiens gpl6947 gse31432 chdir
Species: Homo sapiens
Database: Enrichr library Drug Perturbations from GEO 2014
Study: GSE31432
Set type: genes differentially expressed after treatment with a drug or compound
Resource: http://www.ncbi.nlm.nih.gov/geo/

Up-regulated or higher (432):
ACAT1, ACTB, ACTG1, ADGRG1, ADIRF, ADM, AHCY, AHNAK, AIFM1, AIRE, AKR1C2, AKR1C3, AKT1, ALDH9A1, ALDOA, ALKBH5, ALYREF, AMY1C, ANXA2, ANXA8, ANXA8L1, AP2S1, ARF1, ARL16, ARPC3,
ATF4, ATP5F1B, ATP5F1D, ATP5F1EP2, ATP5IF1, ATP5PB, ATP5PD, ATP5PF, ATP5PO, ATP6V0B, ATP6V0C, ATP6V1E1, ATRAID, AURKAIP1, BAG3, BANF1, BANP, BGN, BRD2, BTF3, BTG1, CA12, CA9, CALM3, CALML4,
CAMLG, CAPN1, CARM1, CATSPER2, CCDC34, CCND3, CD151, CDAN1, CDC42EP4, CDH1, CDKN1A, CEP19, CFL1, CHCHD2, CHMP1B, CIB1, CIRBP, CKB, CKS2, CLDN1, CLIC6, COA3, COA8, COL17A1, COL3A1,
COL5A2, COL7A1, COMMD3, COMMD9, COX4I1, COX5A, COX5B, COX6A1, COX6B1, COX6C, COX7A2, COX7C, COX8A, COXFA4L2, CREB1, CRIP2, CS, CSNK2B, CSTB, CTSB, CTSL, CUEDC1, CYC1, D2HGDH, DAZAP2,
DBT, DECR1, DEPTOR, DGCR6L, DGUOK, DHRS2, DNAJB1, DNAJC12, DNAJC28, DNPH1, DUSP11, DUSP19, ECH1, ECHDC2, ECHS1, EEF1A1, EEF1A2, EEF1G, EEF2, EFNA1, EGR1, EHF, EIF3F, ELOB, EPCAM,
EPN1, EPYC, ERAP2, ERBB2, ERGIC3, ESR1, F2R, FAM177A1, FAM50A, FBLN1, FEZ1, FGL2, FKTN, FLOT2, FTL, FXYD2, GABARAPL2, GADD45A, GFPT1, GJB2, GLRX5, GLTP, GNAS, GNB1, GOT2,
GPX2, GPX4, GSTO1, GSTP1, H19, H3-3A, H3P6, H4C3, HCP5, HDAC1, HDHD5, HERPUD1, HLA-DMB, HMGN1, HNRNPK, HOXB8, HSPA1A, HSPA1B, HSPA8, HSPB1, HYPK, IDO1, IDO2, IFT38, INF2,
INIP, ISG20, ITIH5, ITM2B, ITM2C, ITPK1-AS1, ITPR3, JMJD8, JUN, JUP, KCNH6, KLK11, KRT10-AS1, KRT14, KRT18, KRT19, KRT5, KRT6A, KRTCAP2, LAIR1, LAMB3, LAMTOR5, LGALS7, LGALS7B, LILRB3,
LOC613037, LOC728554, LRRC31, LRRC74BNL, LRRFIP1, LSM1, LUM, MACROH2A1, MALL, MANF, MARCKSL1, MCM8, MDH2, MFGE8, MIF, MMP10, MPZL2, MRFAP1, MRPL23, MRPL36, MRPL37, MSH3, MUC1, MYH9, MYL12A,
MYL12B, MYL6, NAA20, NAP1L4, NAPRT, NCOA4, NDFIP2, NDRG1, NDUFA13, NDUFA3, NDUFAB1, NDUFS4, NDUFS7, NDUFS8, NEDD8, NET1, NHERF1, NLRP8, NME1-NME2, NOP53, NPIPB3, NPM1, NUCB1, NUPR1, ORC6,
OSBP, PARK7, PARL, PCCA, PGAP3, PGK1, PIK3R2, PITHD1, PJA2, PNMT, POFUT1, POLR1D, POMP, PPA2, PPP1R1B, PRDX3, PRDX5, PRKAR1A, PROS1, PRSS8, PRXL2A, PSAP, PSMA1, PSMA6, PSMB1,
PSMB6, PSMB7, PSMC1, PSMD10, PTGR1, PTGS1, PTHLH, PTTG1, PUF60, RAB17, RAB40C, RACK1, RASSF6, RING1, RN7SL1, RNF7, ROMO1, RPL10, RPL15, RPL17, RPL18, RPL18A, RPL19, RPL24, RPL35A,
RPL36, RPL38, RPL39, RPL4, RPL6, RPL7L1, RPLP1, RPLP2, RPN1, RPP21, RPS11, RPS14, RPS15, RPS15A, RPS16, RPS17, RPS2, RPS20, RPS25, RPS26P11, RPS27A, RPS27L, RPS28, RPS3, RPS4X,
RPS9, S100A2, SAR1B, SAT1, SCNN1A, SDC1, SDCBP, SDF2L1, SELENOW, SEM1, SEPTIN9, SERPINA1, SERPINB5, SFN, SGSM2, SHMT2, SINHCAF, SLC25A3, SLC25A5, SLC25A51, SLC40A1, SLC44A1, SLC7A5, SLC7A5P2, SLIRP,
SLIT2, SLPI, SNAR-A1, SNORD13, SNRPB, SNRPB2, SORD, SPG7, SPHK2, SPINT2, SPTLC1, SRP14, SRSF5, SSBP1, SSR4, SSU72, STOM, SUCNR1, TAGLN2, TBCA, TCAF1, TCEAL9, TCF25, TFF3, TFPI,
THAP11, THOC3, TKT, TMED10P1, TMED3, TMEM14C, TMEM17, TMEM205, TMEM258, TMEM51, TMEM59, TMEM87A, TMEM98, TMSB4X, TNFSF10, TOMM20, TOMM7, TP63, TPRG1L, TPT1, TRAPPC2L, TRPT1, TSPAN9, TSPO, TUBB,
TUBB2B, TUBG1, TXN, TXNDC17, UBB, UBC, UBE2D3, UBE2I, UCP2, ULK1, UQCRQ, USP49, VAMP8, VAV3, VEGFB, VPS37C, WBP2, WDR72, WRNIP1, XBP1, XPNPEP3, XTBD1, YWHAQ, ZFAND5, ZFP90,
ZMAT3, ZNF14, ZNF430, ZNF486, ZNF549, ZNHIT3, ZSCAN18

Down-regulated or lower (338):
ABCE1, ACACA, ACAT2, ACLY, ACSL4, ACTB, ADCY3, ADSL, AIF1, AKR1B1, AKR1D1, ALDH7A1, ALDOC, ALPK2, AMFR, ANAPC13, ANXA1, ANXA2P1, AP3B1, APOE, APP, ARL6IP1, ATP1B1, ATP1B3, ATP2A1,
ATP5F1A, ATP5F1C, B2M, BAMBI, BCL2L1, BLZF1, BTF3, C19orf33, CALM2, CAPZA2, CAV1, CAV2, CCDC146, CCDC50, CCND1, CD24, CD70, CDC25B, CKLF, CKS1B, CLIC4, CMSS1, CNDP2, CNN3, COPS5,
CSE1L, CSTF3, CTH, CTHRC1, CXCL8, CYB5B, DARS1, DBI, DCBLD2, DCDC2, DCP2, DDB1, DDIT4, DDIT4L, DDX1, DDX21, DDX5, DEGS1, DENR, DHX15, DKC1, DNAJA1, DNAJC10, DNAJC8, DNMT1,
DPYSL2, DPYSL3, EEF1A1, EEF1G, EIF4A1, EIF4G2, EMP1, ENO1, ENY2, ERP29, ETV5, EZR, F3, FARSB, FAT1, FDFT1, FERMT2, FEZ2, FLRT3, FSTL1, G3BP2, GABPB2, GAPDH, GAR1, GGA1,
GHITM, GJA1, GLIPR2, GNE, GNG11, GNS, GTPBP4, H2AZ1, HACD2, HACD3, HBA1, HDAC2, HERC5, HERC6, HIF1A, HINT1, HLA-A, HLA-B, HLA-F, HMGA1, HMGCS1, HMGN1, HNRNPA2B1, HNRNPD, HNRNPR,
HOXB5, HSD17B12, HSP90AA1, HSP90AB1, HSPA9, HSPD1, HSPE1, IARS1, IER3, IFI6, IFITM1, IFITM2, IFITM3, IGF2BP2, IGFBP3, IL18, ILF2, INSIG1, IPO11, JUND, KDM1A, KPNB1, KRT80, KTN1, LAMA5,
LAMC1, LAPTM4B, LCLAT1, LDHA, LDLR, LIMCH1, LPP, MACF1, MAP3K20, MAT2A, MATR3, MCM3, MECOM, MFAP5, MGST3, MMP7, MRPL17, MRPL3, MRPL33, MRPS27, MRPS6, MSMO1, MSN, MT1A, MTPN,
MYL1, MYL6, NAP1L1, NCALD, NCAPG, NDUFS5, NFIB, NIBAN2, NIP7, NNMT, NOL7, NONO, NREP, NSF, NUCKS1, NUSAP1, OAF, OCIAD1, OGA, PAICS, PAM, PDE4C, PDK3, PDXK, PEA15,
PFDN5, PFN1, PGD, PHF3, PHLDA1, PIGY, PKD2, PLAAT4, PLEKHA1, PNP, POLE3, POLR2G, PON2, PPP1CC, PPT1, PRC1, PRDX1, PSAT1, PSMB3, PSME1, PTBP3, PTEN, PTGES3, PTTG1IP, QPRT,
RAB31, RANBP1, RBBP9, RESF1, RHOC, RIPK2, RNASET2, ROCK2, RPL10A, RPL12, RPL13AP20, RPL13AP3, RPL24, RPL27, RPL27A, RPL3, RPL30, RPL32, RPL35, RPL38, RPL6, RPL8, RPLP0, RPLP1, RPS10,
RPS12, RPS13, RPS15A, RPS17, RPS18, RPS2, RPS23, RPS24, RPS27, RPS27A, RPS29, RPS3A, RPS4X, RPSA, S100A4, S100A6, SCD, SDCBP, SEC61A1, SEPTIN2, SERPINB6, SERPINE2, SET, SF3A3, SGPP2,
SHCBP1, SLC25A4, SLFN11, SMARCA2, SMG1, SNRPA1, SNRPG, SOD2, SPANXB1, SPARCL1, SPIN4, SPP1, SPRED1, SPRY1, SQLE, SRP14, SRSF1, SRSF7, SSR1, STC1, STOML2, SYTL2, TACC1, TAF15, TAGLN,
TARS1, TAX1BP1, TENM3, TIMM23, TIMP2, TMBIM6, TMEM106C, TMEM97, TPD52L1, TPT1, TRA2B, TRAM1, TRMT5, TSC22D1, TTC3, TUBA1A, TUBA1B, TUBA1C, TUBB, TWSG1, TYMS, UBA52, UBB, UBC, UBE2D3,
UGDH, VCAN, VCL, VDAC1, VIM, VMP1, WDR1, XPO1, YBX1, YWHAB, ZFP36L1, ZNF207, ZNF302
